Set: Jurkat Samples Tal1 Complex GSE97513 1
Species: Homo sapiens
Database: Enrichr library RNAseq Automatic GEO Signatures Human
Study: GSE97513
Set type: genes differentially expressed between conditions of a GEO RNA-seq study

Up-regulated or higher (250):
CIB1, TSPOAP1, KCNH3, HELZ2, ZNF831, SCN3A, CCDC71L, TUBB2A, KLF4, IL12RB2, RND1, TRGV9, SLC43A2, SCG2, RRAGD, COL24A1, NT5E, PLXNB2, SKI, IGSF3, SRGAP2C, SRGAP2B, BCL6, TPH2, ID1,
MAFA, LAPTM4A, SLX1B, STX12, RP11-231C14.4, NPTN, ARC, LAMA3, DDX25, LONRF2, TRNP1, AGO3, CPTP, PTMS, PIMREG, SOCS1, LY9, SGK1, SLC7A5P2, P2RY10, SARDH, DNAH14, MAP3K9, SLC16A3, MLLT11,
CNOT7, GGT2P, CDKN2D, RAB8B, PREX1, NPPC, RP11-75L1.2, UNKL, MYCL, PLXNB1, NEURL1B, NLRP1, ID2, IGSF9, FA2H, NLGN2, CRIP2, SLC4A8, DMPK, ANLN, CDKN1C, KCNH8, ZBTB7B, ZNF570, RAG1,
SYT11, FNDC3A, DMBT1, TRAV8-4, SNAI1, DNAH10, PRKAR2B, SMPD1, MXD3, EBF1, JUND, ATG4D, RASD1, NFATC4, CHD7, CCDC78, MAGEF1, NXN, ADGRG1, RIMBP2, ENPEP, ARPC4, JUN, GADD45G, NPIPB11,
KIF5B, KDELR2, BTG1, CLEC2B, PHEX, CDKN1A, BMF, GTF2H2B, BBC3, PIK3R3, DERA, MT-ATP6, TMEM139, DBH, LLGL2, IRF7, LANCL1, DPEP2, TUBB4A, LGALS1, SMG1P6, FZD6, MAP2K6, SHANK1, TGFB1,
MBNL1, NUCKS1, RGS2, SMTN, C1QL1, DAPK1, CIMIP2A, VANGL2, PHYHIP, MYO5A, WDFY1, TUBB3, MKRN1, BRME1, NR4A1, TNFSF9, CDH24, RAB2A, TP53INP1, RIMKLA, ARAF, BAIAP2, CDC42BPG, OLFM2, PCLAF,
ZBED10P, RHOB, MRPL58, TMED5, SYCP2, LRRC56, CTXN1, IRF8, ESRP1, OSCP1, TRIM46, EVI2A, CHIC2, TLE2, GGT7, LRRC70, RP11-404O13.4, ADAMTS7P1, IDS, RIPK4, PBXIP1, PICK1, ZMAT3, ADORA2A, PPP1R15A,
MX2, SLC7A5P1, HSPA2, S1PR1, GPR65, TREML2, ABCA7, EGR1, HMGB3, AP2S1, TRAC, KIAA0319, AL513122.2, TRGV7, KLHL3, LRP1, MAFB, ORAI3, FAABTP, IRGM, ABCA2, CHIC1, ZNF367, ABCA4, HKDC1,
IER5L, FBXL12, PSMD10, GADD45B, H2BC8, IFNLR1, NLRP11, ANKRD18DP, HBEGF, CD79A, SPINT2, PDZD4, RP11-903H12.5, PGM2L1, CXADR, ZFP36, B4GALT1, AHNAK, PDCL, CTTN, TUBA1A, YBX2, ARSB, DMWD, SEPTIN7,
ITM2C, MEX3D, SLC6A20, CAMSAP2, ANTKMT, FSCN1, FOSB, PITPNM2, SOCS3, FOS, SIX5, TMT1A, RP11-727F15.14, DEPP1, SRGN, EPAS1, TRGC2, SULT1A3, DNMT3B, TOB1, RORB, COL1A1, SSH2, CST3, SAT1

Down-regulated or lower (250):
ABCG1, ABTB3, ACO1, ADA, ADAMTS1, ADIPOR2, ALDH1A2, ALDH5A1, ANXA6, AP3S1, ARHGAP19, ARID5B, ARL4C, ARPIN-AP3S2, ASS1, ATP6V1E2, ATP8B2, ATPAF1, B4GALT5, BBOF1, BCCIP, BCL11B, BIRC3, BMAL2, BMP4,
BNIP2, BTBD3, C5orf15, CABCOCO1, CACYBP, CAMKK2, CAPZA1, CARM1, CBX1, CCDC47, CCNE1, CCNG1, CCT3, CCT5, CD1B, CD38, CD3G, CD4, CD40LG, CDC25A, CDV3, CEP19, CERKL, CETN3, CHMP7,
CHORDC1, CLINT1, CLP1, CNOT11, COQ5, CREBL2, CRK, CSNK2A2, CTDSPL, CTNNBIP1, CX3CR1, DCP2, DDX21, DIXDC1, DNTT, DOCK7, DTL, EBNA1BP2, EBPL, ECE2, EIF3E, EIF4G1, EMC4, ENDOD1, ERF,
ERGIC1, ETS1, FADS1, FAM107B, FAM3C, FAM3C2P, FDXACB1, FRG1, FRMD6, FSAF1, FYB1, G3BP1, GAS2L1, GID8, GIMAP2, GINS3, GLE1, GNPDA1, GNS, GPA33, GRAMD4, GRAP2, GTF2A2, GTF2H3, H2AC21,
HDAC1, HDGF, HENMT1, HNRNPUL1, HPS4, HSD17B11, HSDL1, HSF2, HSP90AB1, HSPA8, HSPD1, HSPH1, HTRA2, IFRD2, INSIG1, IRX3, ISCU, ITGA5, ITGB3, ITPR1, KCNK5, KDM5B, KIR3DL2, KLHDC2, KRT1,
KYAT1, LACTB, LDAH, LIG3, LIMK1, LONRF1, LRATD2, LSM14B, LYSMD2, MAEA, MAX, MIS18A, MLLT3, MOCS1, MRPL13, MRPL14, MRPL17, MRPL24, MRPL37, MRPS10, MYC, MYCBP, NACC1, NADK2, NETO2,
NIPSNAP1, NME4, NOTCH2, NUDT8, OTULINL, PAFAH2, PAG1, PAICS, PCK2, PDZD8, PECAM1, PEX19, PGK1, PHLPP2, PIGT, PKIA, PLCH1, POLR2L, PPIL1, PPM1H, PPP2CA, PPP4C, PRDM4, PRKCH, PSMB10,
PTPN1, PTPRU, PVRIG, PXMP2, PXYLP1, PYGO2, RAB5C, RCSD1, RFTN1, RIOK1, RIOX2, RNASEH2A, RNF11, RNF145, RNF6, RP11-572P18.1, RPL21, RPL27A, RPL4, RRBP1, RRP1B, RSAD1, RTRAF, SASH3, SCD,
SELP, SERPINB8, SFXN1, SH3BP5, SLC25A15, SLC25A24, SLC25A39, SLC25A6, SLC39A10, SLC39A14, SLIT1, SMIM3, SPR, SQLE, SQOR, SRPK1, STAT5A, STAU2, STIP1, SYPL1, TATDN3, TFRC, TIMM23, TMA16, TMEM97,
TPM3, TRAM1, TRAP1, TRBC1, TRBV7-2, TRPM2, TRPV2, TRUB1, TSHR, TTC7A, UAP1, UBE2Q2, UGCG, UGDH, USP18, VAMP7, WDR12, XBP1, YARS1, YBX3, YWHAE, ZDHHC4, ZFP90, ZNF395, ZNF787
